Gene set: ML264_LS 180
Species: Homo sapiens
Database: Harmonizome dataset Tahoe Therapeutics Tahoe 100M Perturbation Atlas
Description: ML264 perturbation in LS 180 cell line (Tahoe Therapeutics)
Set type: drug perturbation
Association: gene-drug perturbation associations by differential expression of gene following drug perturbation
Measurement: gene expression by RNA-seq

Increased expression (100):
FAT1 SLC12A2 LMO7 EEF1A1 MYO1E AFF1 EXT1 SPTBN1 GMDS NEBL HSPA8 ZSWIM6 GAREM1 PARD3B TGFBR3 WHRN MARCHF3 SPTAN1 MUC13 PPP1R15A PTPRK ATXN1 CLCN3 UNC13B PPP3CA
CRY1 HIVEP2 CRIM1 SIK3 AKAP13 MYO5B RAPGEF2 FOSB ASPH SEL1L CEMIP2 EEF2 NAB1 BTBD9 MBNL2 PDZD8 VEGFA MED13 TNFRSF21 FAM107B PGM3 MLF1 MBNL1 USP6NL MYL6
GLS2 APLP2 SVIL GOLGB1 GCLC SAMD4A PSD3 EGLN3 RC3H1 GDA TPM3 IQGAP1 ARHGAP21 RPS18 SLC5A3 ARHGEF12 HSP90B1 CADPS2 PRG2 PCBP2 SLC2A13 BNIP3L SGMS2 ATF6 ABHD2
OCLN RPL3 ARHGAP42 CALR EHF LGR4 HYOU1 EIF4G1 PPARD RORA GRB10 EIF4B TMC5 AARS1 LURAP1L EGFR EXPH5 SLC1A1 TBC1D8 TMSB4X PHLPP1 CYSTM1 EPHA4 EIF4A2 MACF1

Decreased expression (100):
- PTMA (prothymosin alpha)
- TMSB10 (thymosin beta 10)
- GAPDH (glyceraldehyde-3-phosphate dehydrogenase)
- RPS6 (ribosomal protein S6)
- TPT1 (tumor protein, translationally-controlled 1)
- RPL35A (ribosomal protein L35a)
- NPSR1 (neuropeptide S receptor 1)
- RPS8 (ribosomal protein S8)
- HSPA5 (heat shock protein family A (Hsp70) member 5)
- RPS19 (ribosomal protein S19)
- RPLP1 (ribosomal protein lateral stalk subunit P1)
- RPL34 (ribosomal protein L34)
- GPHN (gephyrin)
- RPS24 (ribosomal protein S24)
- RPL12 (ribosomal protein L12)
- RPL9 (ribosomal protein L9)
- RPS3 (ribosomal protein S3)
- ANXA2 (annexin A2)
- RPLP2 (ribosomal protein lateral stalk subunit P2)
- RPL23 (ribosomal protein L23)
- TNS4 (tensin 4)
- RPL37A (ribosomal protein L37a)
- HSPD1 (heat shock protein family D (Hsp60) member 1)
- RPLP0 (ribosomal protein lateral stalk subunit P0)
- ACTG1 (actin gamma 1)
- RPL11 (ribosomal protein L11)
- RPS23 (ribosomal protein S23)
- MDM2 (MDM2 proto-oncogene)
- RPL19 (ribosomal protein L19)
- EPCAM (epithelial cell adhesion molecule)
- RPL26 (ribosomal protein L26)
- PABPC1 (poly(A) binding protein cytoplasmic 1)
- RPL36 (ribosomal protein L36)
- FTL (ferritin light chain)
- NDRG1 (N-myc downstream regulated 1)
- S100A10 (S100 calcium binding protein A10)
- KRT18 (keratin 18)
- PNISR (PNN interacting serine and arginine rich protein)
- RPS25 (ribosomal protein S25)
- RPL31 (ribosomal protein L31)
- HSP90AA1 (heat shock protein 90 alpha family class A member 1)
- GOLGA4 (golgin A4)
- HMGA1 (high mobility group AT-hook 1)
- IER3 (immediate early response 3)
- RPL7A (ribosomal protein L7a)
- FAM13A (family with sequence similarity 13 member A)
- EIF1 (eukaryotic translation initiation factor 1)
- RPS29 (ribosomal protein S29)
- RPS12 (ribosomal protein S12)
- NCOR1 (nuclear receptor corepressor 1)
- VCL (vinculin)
- AREG (amphiregulin)
- RPL5 (ribosomal protein L5)
- EIF5B (eukaryotic translation initiation factor 5B)
- NALF1 (NALCN channel auxiliary factor 1)
- FNBP1L (formin binding protein 1 like)
- H1-0 (H1.0 linker histone)
- RPS21 (ribosomal protein S21)
- ONECUT3 (one cut homeobox 3)
- S100A6 (S100 calcium binding protein A6)
- RPL8 (ribosomal protein L8)
- RNF43 (ring finger protein 43)
- GCC2 (GRIP and coiled-coil domain containing 2)
- RPS13 (ribosomal protein S13)
- RBM39 (RNA binding motif protein 39)
- NAP1L1 (nucleosome assembly protein 1 like 1)
- PKM (pyruvate kinase M1/2)
- SLC25A5 (solute carrier family 25 member 5)
- RPL13A (ribosomal protein L13a)
- SETD5 (SET domain containing 5)
- ANKRD11 (ankyrin repeat domain 11)
- S100A9 (S100 calcium binding protein A9)
- RPL32 (ribosomal protein L32)
- GARS1 (glycyl-tRNA synthetase 1)
- RPS14 (ribosomal protein S14)
- RPL17-C18orf32 (RPL17-C18orf32 readthrough)
- S100P (S100 calcium binding protein P)
- CD46 (CD46 molecule)
- TNFRSF10B (TNF receptor superfamily member 10b)
- RPS16 (ribosomal protein S16)
- GNAS (GNAS complex locus)
- WDR45B (WD repeat domain 45B)
- VDAC1 (voltage dependent anion channel 1)
- MYL12B (myosin light chain 12B)
- TAF1D (TATA-box binding protein associated factor, RNA polymerase I subunit D)
- RPS27A (ribosomal protein S27a)
- KDM3A (lysine demethylase 3A)
- NF1 (neurofibromin 1)
- KIF5B (kinesin family member 5B)
- TXNIP (thioredoxin interacting protein)
- FLNB (filamin B)
- SLC7A11 (solute carrier family 7 member 11)
- RPL28 (ribosomal protein L28)
- RBM25 (RNA binding motif protein 25)
- UQCRB (ubiquinol-cytochrome c reductase binding protein)
- ARHGAP5 (Rho GTPase activating protein 5)
- RAB1A (RAB1A, member RAS oncogene family)
- RACK1 (receptor for activated C kinase 1)
- PRRC2C (proline rich coiled-coil 2C)
- YWHAB (tyrosine 3-monooxygenase/tryptophan 5-monooxygenase activation protein beta)
